Gene list: Pitavastatin (Calcium)_HCT15
Species: Homo sapiens
Database: Harmonizome dataset Tahoe Therapeutics Tahoe 100M Perturbation Atlas
Description: Pitavastatin (Calcium) perturbation in HCT15 cell line (Tahoe Therapeutics)
Set type: drug perturbation
Association: gene-drug perturbation associations by differential expression of gene following drug perturbation
Measurement: gene expression by RNA-seq

Increased expression (100):
HSPA5 MYH9 GBE1 RHOA PPP1R15A KMT2C SLC7A11 MAP4 SMG1 DDIT4 KLF6 GARS1 BTBD9 NEBL SBF2 DSPP RPL3 FHIP1A GOLGA4 HNRNPA1 GFPT1 RPL37A SPAG9 RPS3 HSPA9
ZFC3H1 TAF15 HMGB2 HELZ GYS1 ASNS ZNF292 SRP54 SEC24D RHOB ESRP1 HSP90AB1 NPM1 SREK1 DENND5A OGA RPS12 RBM39 FBXO42 HERPUD1 HYOU1 ARGLU1 TM9SF3 B2M ANKRD36
EPRS1 CARS1 RPL23 YME1L1 ATXN1 XPOT RTN4 KLC1 HILPDA RNF19A GIGYF2 RAB6A EGLN1 GNAI3 GRB10 SARS1 GPT2 EIF2AK3 RPL19 CTNNA1 TARS1 MYL6 FOXO3 NUMA1 TPI1
CALCOCO2 HOOK2 TNFRSF10B RPL31 HSPA8 NAMPT YWHAZ SEL1L SESN2 DNAJC3 ATP2C1 ANKRD12 FNDC3B ZBTB10 FN1 RAB3GAP1 BTAF1 SEPTIN7 PNISR RPSA CTNNB1 IBTK LRRFIP1 ATF3 ANK2

Decreased expression (100):
FAT1, GAPDH, NDRG1, ERRFI1, AHNAK, PHLDA1, SLC2A3, LOC112694756, P4HB, EGR1, NFAT5, TEAD1, PRAG1, LRBA, POTEF, TENM3, ITGA2, SMYD3, PATJ, MCL1, EGFR, ASPH, FLNB, DCBLD2, WWC1,
HMGA1, VCL, ACTG1, SLC38A2, APBB2, TBC1D22A, ITGA3, TPM4, MKI67, CDCP1, KIAA1217, RAB7A, WWC2, FAF1, SERINC5, EHBP1, PARD3, DLG1, PKM, KRT8, FRMD5, PKP2, MED13L, ASAP2, ASH1L,
UBE2E2, CRIM1, ADGRG6, ATM, ZNF638, HSP90AA1, CCND1, SPIDR, NF1, ZC3H12B, MGAT5, EIF4G3, SLCO1B3, RCOR1, TAPBP, FUS, SHB, SMAD3, CMIP, AGO2, PABPC1, ERBIN, ROCK2, PTPRG, ITGB4,
MBD5, TMSB10, TOP2A, S100A10, KRT18, FOS, ZSWIM6, MSI2, SEPTIN9, SDC4, TCF12, SERPINB1, RAPGEF6, SMC4, TMEM123, KRT19, WWOX, POLR2A, BPTF, HNRNPK, ADD3, GPHN, ARF4, KLF5, ERC1
